# GSE249146_2_v_3_dusp6_mouse

Organism: Mus musculus (genes given as human orthologs)
Source: Harmonizome dataset RummaGEO Gene Perturbation Signatures
Set type: gene perturbation
Association: gene-gene perturbation associations by differential expression of genes across RNA-seq samples from NCBI GEO
Measurement: gene expression by RNA-seq

aml12 nc cell line liver cells wt vs aml12 gfp dusp6 cell line liver cells overexpression (RummaGEO, )

Decreased expression (677):
NEO1, UBN2, MINDY2, SLC25A17, WDR26, TBL1XR1, HSPA2, PER3, IKBKG, MIX23, DUSP18, PCDHB14, CMIP, IRS2, JAK1, ZNF239, DNASE1L1, KIF1B, THBS1, ADHFE1, SRSF5, DAG1, ACOX1, TP53INP1, PERP,
SPTAN1, S100PBP, RBL2, CROT, PPP2R5C, SLC30A1, ALG2, FAT1, ELK1, SLC25A30, APOOL, EFNA4, DBP, FLRT3, SDHAF4, STX3, LPIN2, GLB1L, AHNAK, SPTBN2, ITPR2, WIPI1, PFKFB2, ANK3, SLC17A5,
AFTPH, COPG2, SERPINE1, ARMH4, FCHO1, RNF19A, ARHGEF5, KIDINS220, PGM2L1, MAF, MACO1, DYM, ZNF512, VPS39, CREB3L2, SLC26A1, FER1L6, SCAPER, SPAG9, KLF3, CYP4X1, RBAK, PRDM9, WLS, NDFIP1,
CUX1, ARL2BP, DENND11, MARF1, CAMTA1, P4HA1, MKLN1, CD24, NPEPPS, GOLPH3L, LAPTM4B, NR1D2, ASAH1, ANXA7, SESN3, C2CD3, GATAD2B, NOX4, APPL2, CADM1, OTOA, KLF11, ATF7IP, PARP4, P4HA2,
TCF7L2, TMEM59, GABARAPL2, WDR41, THSD7A, SETD7, SGPL1, RPL22, CTNS, SPTLC2, ARMCX6, RNF214, SYTL5, SUMF1, RPS4X, TRPT1, CA6, CREBRF, FLT1, NCAM1, APLN, KDM5B, ENOX2, SLC26A2, PROX1,
RPL23, PLPP7, CPE, ERBB3, RANBP6, MOB3C, CCDC9B, KDM3B, NXF3, HECTD2, PER1, ABHD2, DMAC2, EGR1, FTO, GAN, GMFG, H2AC25, ANKLE2, EGR2, TXNIP, CORO7, GOLGB1, HEXB, HADH,
KLHL23, PTPRT, HERPUD1, PDIA3, MLLT10, GLIS3, TLL1, DUSP3, VPS35L, IZUMO1R, INCA1, FOXN3, SRPK2, RBM44, PIGR, WDR45, SRPK1, LATS2, TGFB1, VPS41, CATSPER2, RAB5B, TET2, INSIG2, FOXG1,
MAP1LC3B, TOB1, RPAIN, HSD11B1, EFNB2, KDM3A, ARHGAP18, SPART, TSC22D1, GLIPR1, TBC1D23, FER1L5, TMEM150A, POU6F1, XKR9, RPS8, SLC6A6, RPS24, SPRED2, ACSF2, LAMP2, LYRM2, NAPSA, MTSS1, UFD1,
FEV, ELOVL7, KAT6B, PSKH1, HOGA1, PAN3, SLC25A12, MTURN, KRT20, KLHL24, APBB2, NIT1, SCEL, BRCA1, JADE2, VLDLR, TCP11L2, PHF21A, EEIG1, SLC39A14, DSTYK, GGTA1, GALM, TRIM24, DOCK9,
GFPT1, INPP4A, CCN2, YWHAZ, USP35, EML6, AKAP3, GRN, MFSD1, STXBP4, RPS20, PLEKHB2, PIK3C2G, TCEA2, DNAJC18, BBX, CHRNB1, TMEM139, PPOX, NIPAL3, FUCA2, SCRN3, CCNDBP1, EIF3E, HMG20A,
IQGAP1, CREBL2, NARF, GDI1, SYNE2, ACAD11, NPTN, CDH2, ANKRD16, RAB31, DNAJC12, ASIC1, IRF2BP2, FBXO32, EXOC2, IRS1, LRBA, SLC44A3, EIF4G3, PARM1, STON2, METTL27, EXOC4, TNRC6B, PPL,
TWSG1, SHROOM4, KLF9, GCLC, PCDHB15, ALS2CL, VAMP1, SLC37A3, POLD4, DIXDC1, CFAP97D1, SHISA3, NICN1, SCARA3, TEF, FOXO3, UNC13B, ADAMTSL5, MED23, TPD52, STIM1, RIPK1, GTF2I, DSG2, LMO7,
PDCD4, STAMBP, SKI, SLC25A36, ZNF652, SMARCA2, PBXIP1, ALDH5A1, CCNG2, HIPK4, HSD17B11, C10orf62, BCL2L11, ADORA1, CTNNB1, WARS2, SHISA6, TRIM2, TRIP12, SOAT1, NFAT5, UBE2H, FLNC, YIPF4, DGKA,
MYLK, SCAMP1, MIPOL1, TULP4, PDZD7, GBE1, FAM168A, NNT, FAABTP, DLEC1, ARHGEF12, UBE4A, TLE3, SLC5A9, CHD4, IDUA, CA5B, NT5C2, PRMT2IP, CTBP2, TMEM164, KDM1A, PTPN14, SEL1L3, UQCRH,
GSE1, ZBTB2, UTS2B, KIAA1191, ASB14, SLC35E3, ATG9B, CPQ, AKAP12, PROS1, MAP2K1, HBP1, CEMIP2, ZFAND1, BNIP3L, CLU, POMK, KDR, RMND5A, MPP1, ST3GAL4, RNF167, CTSA, TSC22D3, ZBTB16,
RPL7, BCAP31, ALDH1L2, IP6K2, ADAM11, CD81, USP3, RPS6, BCKDHA, VSX2, CLDN2, SNX21, GNS, NPC2, CCDC6, RUFY2, KHDC4, PRUNE2, HINT2, ADPRM, APLP2, SERINC3, GJA8, KIAA1217, EPHX1,
APH1B, TNS2, GABRB3, UTRN, TMEM50A, MGMT, DYRK1B, PDK1, AHNAK2, FCMR, MMP19, SSH1, ATP2A3, DCAF6, STX12, PLSCR4, RICTOR, ATP6V1A, ADD2, CD93, DSPP, CAVIN2, DCUN1D4, FAM8A1, MICALL1,
SLC25A51, MTUS1, LMAN2L, SLC38A9, ABCC5, IKZF2, TCP11, CTNNA1, ZFHX4, CLDN6, MNT, FYCO1, EPS8L2, CDC42EP5, IFT172, ELK3, TANC1, SNX2, ZC3H11A, TFDP2, PBX1, CFAP119, PHC3, PER2, PPT1,
SUGCT, ATP6V1E1, SLC1A7, ARID2, TTC12, NKX6-3, AFF4, DAAM2, SLC35A5, TBC1D19, PKHD1, CCPG1, MAGED1, MAGIX, ZWINT, CAMK2D, STX5, WDFY3, WNT16, DUSP4, FYRD1, ZXDC, SPRED3, N4BP2L1, ZMIZ1,
SLC22A23, RPL6, TIMP2, USP8, FBXL20, RAB7A, IKBIP, KIFAP3, PEAK1, ALG11, NECTIN3, SBK3, CHD9, AKR1B1, MYO1E, OR10G6, RETREG2, PRKX, SSX2IP, ZNF212, HELZ, ECPAS, INSR, USP54, COX7A2L,
TNXB, EIF5A2, MXD4, FKBP14, KCNAB1, ARL4A, GIGYF2, FAM161A, HEXA, NEDD4, GUCY1A1, SPACA6, PHTF1, LENG8, FAR1, NR1D1, CPNE8, SPTBN1, PHF20, CFH, ONECUT1, OGT, HSPA8, PCDHA3, WDR19,
RRAGC, RAB7B, ZNF664, PRUNE1, SLC12A6, BDH2, KDSR, DYNC1I2, CREBBP, GABARAP, TCEAL9, MSANTD4, PLCL1, DDB2, WDR13, FNIP2, CLCA1, AMPD3, PIK3IP1, UCN, HIF3A, MSH2, CHD6, EEF1A1, TP53INP2,
CRYZ, MXI1, LARGE1, NCMAP, PAIP2, CLN3, CCND2, RHOQ, OSGIN1, FGF21, PDRG1, PGAM1, ASAP2, CHCHD10, ASXL1, P2RX3, TCN2, UGDH, MAP4K3, KMT2E, UBE2D1, MXD1, CCNL2, RBFOX2, DHTKD1,
RPS3A, PALM2AKAP2, MSLN, TLR3, SRGAP2, CNN3, SEPTIN11, IGBP1, TPP1, RAB12, PLA2G2E, DRAM2, NEK9, CLCN4, KIAA0232, CNIH4, PLEKHN1, LAPTM4A, STK10, ARSG, ASB3, FAM227A, LIPA, PPM1L, RSRP1,
CNNM2, GCNT3, SLC14A2, ATG14, RHBDD2, UBQLN2, EGLN3, SKAP2, SLCO2A1, CAV1, SRGAP3, COQ8A, KIF5C, ZFAND6, YPEL2, UVSSA, GID4, NHSL2, RASSF9, TERB1, MAT2B, FAM229B, OPRD1, TTC3, CTNND1,
PARP3, GPRASP1, BKGD, VIL1, CHAC2, C4orf33, SH3D19, HIP1, KLF13, PDGFC, ZC3HAV1, FBLIM1, ID2, GCNT2, CALCOCO1, SPEN, PLCD3, ITM2B, WASHC2C, PTPRJ, CCNI, CHMP1B, SDCBP, RPL35A, FRYL,
ELOVL5, NAALAD2, SLC4A11, DDX17, GABRE, IGF1R, S100A16, SLC66A3, ANO1, TES, ATP7B, OPHN1, SRP72, CMAS, SOX9, EPPK1, SIAE, CXCL17, SGK1, ST13, ARHGEF26, MFSD6, GLG1, PXYLP1, PRKCA,
SLC60A1, NBR1

Study: GSE249146
Link: https://rummageo.com/term-search?q=GSE249146
